BRD-K97466946
Homo sapiens, Harmonizome dataset LINCS L1000 CMAP Chemical Perturbation Consensus Signatures

Set type: small molecule perturbation
Association: gene-small molecule associations by differential expression of gene following small molecule perturbation
Measurement: gene expression by L1000 assay

Increased expression (8):
TANK, ZNF254, GAPDH, ERCC1, WDR70, DGKE, LGSN, SARS1

Decreased expression (7):
PGAM1 NUP85 CDH16 PLCL1 CACNA1I AFG2B LCMT2
